Gene set: Hypoxia correlative shows response methylation, PMC5450043 (Table3)
Species: Homo sapiens
Database: Enrichr library Table Mining of CRISPR Studies
Study: PMC5450043
Set type: hits from tables of published CRISPR screens

Genes (15):
ENSA, FAM111B, FSTL5, HELLS, HROB, KIFC1, KPNA2, MAD2L1, MFSD2A, MYBL2, NCAPG, PGBD4, SFPQ, TXNDC11, ZNF207
